Gene set: BRD-K04534322_-666_PC3_24.0_h_10.0_um
Species: Homo sapiens
Database: Harmonizome dataset LINCS L1000 CMAP Signatures of Differentially Expressed Genes for Small Molecules
Set type: small molecule perturbation
Association: gene-small molecule associations by differential expression of gene following small molecule perturbation
Measurement: gene expression by L1000 assay

Increased expression (26):
- 1060P11.3
- AREG (amphiregulin)
- ASS1 (argininosuccinate synthase 1)
- CCL20 (C-C motif chemokine ligand 20)
- CITED2 (Cbp/p300 interacting transactivator with ED-rich tail 2)
- DDIT4 (DNA damage inducible transcript 4)
- FBN2 (fibrillin 2)
- FST (follistatin)
- FTH1 (ferritin heavy chain 1)
- H1-0 (H1.0 linker histone)
- HMOX1 (heme oxygenase 1)
- IL1B (interleukin 1 beta)
- KRT19 (keratin 19)
- MFAP5 (microfibril associated protein 5)
- NDRG1 (N-myc downstream regulated 1)
- NIBAN1 (niban apoptosis regulator 1)
- PCK2 (phosphoenolpyruvate carboxykinase 2, mitochondrial)
- PHGDH (phosphoglycerate dehydrogenase)
- PSAT1 (phosphoserine aminotransferase 1)
- RCBTB2 (RCC1 and BTB domain containing protein 2)
- S100P (S100 calcium binding protein P)
- SLC7A11 (solute carrier family 7 member 11)
- SQSTM1 (sequestosome 1)
- TPBG (trophoblast glycoprotein)
- TST (thiosulfate sulfurtransferase)
- VEGFA (vascular endothelial growth factor A)

Decreased expression (18):
DDX10, HOXA10, CD320, PBK, RPS11, CCNA2, SFPQ, KIF20A, FABP5, CENPA, EIF5A, KIF14, SNX10, HOXC6, TOP2A, PLK1, TUBB4B, PWP1
